Organism: Homo sapiens
Source: Enrichr library LINCS L1000 Chem Pert
Set type: genes differentially expressed after treatment with a drug or compound
Resource: https://clue.io/

Up-regulated or higher (50):
AAK1, ABI2, ABR, ASB4, ATP1B1, CARD10, CDK10, CEP68, CHN2, CLU, CRYGB, CRYGC, CYP1A2, DCAF11, DEFB1, DENND3, DNMT1, DYNC1LI2, ECPAS, ENSA, EXOSC4, FSD1, GOLGA2, IGHM, IGHMBP2,
IMPG1, ITCH, ITGB1BP1, JMJD7, KAT8, KBTBD11, KDELR2, KRT4, LRPAP1, MIA2, MLEC, MRM2, MTCL1, OSBPL7, PCBD1, PEX1, PPARG, PPIA, PTMA, RBKS, SFRP1, TAPBPL, TDRD3, VAMP3, YME1L1

Down-regulated or lower (36):
- ACRV1 (acrosomal vesicle protein 1)
- ADA (adenosine deaminase)
- ATXN7L1 (ataxin 7 like 1)
- BLMH (bleomycin hydrolase)
- BPESC1 (blepharophimosis, epicanthus inversus and ptosis candidate 1)
- CASP1 (caspase 1)
- CD47 (CD47 molecule)
- CIB2 (calcium and integrin binding family member 2)
- CNOT3 (CCR4-NOT transcription complex subunit 3)
- CNOT8 (CCR4-NOT transcription complex subunit 8)
- CPNE6 (copine 6)
- EPB41L1 (erythrocyte membrane protein band 4.1 like 1)
- ESRRA (estrogen related receptor alpha)
- ETHE1 (ETHE1 persulfide dioxygenase)
- EVA1B (eva-1 homolog B)
- GP9 (glycoprotein IX platelet)
- GPD2 (glycerol-3-phosphate dehydrogenase 2)
- GUCY1B1 (guanylate cyclase 1 soluble subunit beta 1)
- GUCY1B2 (guanylate cyclase 1 soluble subunit beta 2 (pseudogene))
- HCG4 (HLA complex group 4)
- ITGB3 (integrin subunit beta 3)
- ITPR3 (inositol 1,4,5-trisphosphate receptor type 3)
- LOC644450
- LSS (lanosterol synthase)
- NR2F6 (nuclear receptor subfamily 2 group F member 6)
- PGRMC1 (progesterone receptor membrane component 1)
- PMPCA (peptidase, mitochondrial processing subunit alpha)
- PNLIPRP2 (pancreatic lipase related protein 2 (gene/pseudogene))
- PPIG (peptidylprolyl isomerase G)
- QTGAL (queuosine-tRNA galactosyltransferase)
- RMC1 (regulator of MON1-CCZ1)
- SEC61A2 (SEC61 translocon subunit alpha 2)
- ST3GAL6 (ST3 beta-galactoside alpha-2,3-sialyltransferase 6)
- TOP2A (DNA topoisomerase II alpha)
- UBE2J1 (ubiquitin conjugating enzyme E2 J1)
- ZNF821 (zinc finger protein 821)

Gene list: CPC005 A375 24H-sb 258585 hydrochloride-10.0
